Organism: Rattus norvegicus
Source: Enrichr library TG GATES 2020
Set type: genes differentially expressed in rat or human cells and tissues after a compound
Resource: https://toxico.nibiohn.go.jp/english/

Genes (2275):
2610008E11Rikl, Aadac, Aadat, Aamdc, Aatf, Abat, Abca3, Abca8a, Abcb11, Abcb6, Abcb9, Abcc5, Abcc6, Abcc8, Abcd1, Abcd3, Abcg1, Abcg8, Abhd1, Abhd14b, Abhd15, Abhd6, Abi2, Abi3, Abi3bp,
Ablim3, Abracl, Abraxas1, Abt1, Abtb3, Acaca, Acacb, Acad10, Acadm, Acads, Acadsb, Acadvl, Acat1, Acat2, Acer2, Ackr3, Ackr4, Acly, Aco1, Acot12, Acot13, Acot9, Acox3, Acsl1, Acsl3,
Acsm1, Acsm3, Acss2, Acss3, Actc1, Actg1, Actn1, Actr2, Actr2-ps1, Actr6, Acy3, Adam17, Adam6, Adam8, Adamts4, Adamts7, Adcy4, Adgre5, Adgrf5, Adgrl1, Adgrl2, Adhfe1, Adi1, Adipor2, Adk,
Adora2a, Adpgk, Adprm, Adprs, Adra1b, Adss1, Adtrp, Aen, Afg2b, Afm, Afmid, Agfg1, Agl, Agmat, Agmo, Ago2, Agpat4, Ahnak, Ahsa1, Aida, Aimp1, Aimp2, Ak6, Akap5, Akip1,
Akr1b1, Akr1b15, Akr1c1, Akr1c3, Akr1e2, Akr7a3, Alas2, Aldh18a1, Aldh1b1, Aldh1l1, Aldh1l2, Aldh4a1, Aldh5a1, Aldh6a1, Aldoa, Alg12, Alkbh1, Alkbh7, Alox5ap, Alyref, Ammecr1l, Amy1, Anapc2, Ang, Angpt2,
Angptl3, Angptl6, Ankh, Ankrd44, Anks4b, Ano7, Ano9, Anp32a, Anp32b, Antxr2, Anxa1, Anxa2, Anxa4, Anxa5, Anxa7, Dao, Aox1, Ap1s2, Apbb1ip, Apex1, Apln, Aplnr, Aplp2, Apmap, Apol9a,
Apon, Appl1, Aprt, Aqp1, Aqp11, Araf, Arfrp1, Arhgap11a, Arhgap15, Arhgap24, Arhgap25, Arhgap27, Arhgap30, Arhgap32, Arhgap42, Arhgap9, Arhgdia, Arhgdib, Arhgef19, Arhgef28, Arhgef37, Arid4b, Arid5a, Arid5b, Arl11,
Arl6, Arl6ip4, Arl8a, Armc6, Arnt, Arpc1b, Arpc3, Arpc5, Arpp19, Arrb2, Arsa, As3mt, Asap2, Asgr2, Asns, Aspa, Aspdh, Asph, Ass1, Atad2, Atf3, Atf4, Atg10, Atl3, Atosa,
Atox1, Atp11a, Atp11c, Atp1b3, Atp2b2, Atp5if1, Atp6v1b2, Atp6v1c1, Atp6v1d, Atp6v1e1, Atp6v1f, Atp8b4, Atp9a, Atrn, Atrnl1, Atxn1l, Atxn7l1, Avpr1a, Azgp1, B3galnt1, B4galt5, B4galt6, Baat, Bag5, Batf,
Batf2, Baz1a, Bbox1, Bbs2, Bcar1, Bcat1, Bckdha, Bckdhb, Bcl10, BCL2A1A, Bcl2l1, Bcl3, Bcl6b, Bdh1, Bfar, Bhlhe41, Bhmt2, Bin2, Birc2, Bkgd, Blnk, Bloc1s2, Bltp1, Bmf, Bmp5,
Bmyc, Bnip2, Bop1, Bphl, Brcc3-ps7, Brix1, Btbd10, Btg2, Btg3, Bud23, Bud31, Bysl, Bzw1, Bzw2, C130050O18Rikl, C18h18orf54, C1h10orf143, C1h11orf24, C1h16orf54, C1h19orf48, C1qbp, C2cd2, C5ar1, C5h1orf159, C8b,
Ca11, Ca14, Ca3, Ca4, Ca5a, Ca7, Cacna1d, Cadps2, Calcrl, Calhm2, Calml4, Camk2d, Cant1, Cap1, Capg, Card14, Card19, Card9, Cars2, Cask, Casp1, Casp12, Casp3, Casp8ap2, Castor2,
Cbll1, CBM2, Cbr4, Cbx1, Ccar1, Ccdc107, Ccdc134, Ccdc137, Ccdc167, Ccdc25, Ccdc86, Ccdc93, Ccl17, Ccl19, Ccl21, Ccl22, Ccl24, Ccl26, Ccl3, Ccl4, Ccl6, Ccl7, Ccnc, Ccnd1, Ccnd2,
Ccng1, Ccnl2, Ccnyl1, Ccr1, Ccr2, Ccr5, Ccrl2, Cct2, Cct3, Cct4, Cct5, Cct6a, Cct7, Cct8, Cd180, Cd1d1, Cd200, Cd22, Cd276, Cd300a, Cd300c2, Cd33, Cd38, Cd3g, Cd40lg,
Cd44, Cd48, Cd53, Cd55, Cd63, Cd68, Cd69, Cd74, Cd83, Cd86, Cd8a, Cd9, Cd99l2, Cdc34, Cdc42se1, Cdc50b, Cdca4, Cdca5l1, Cdca7, Cdip1, Cdk14, Cdk17, Cdk2ap1, Cdk7, Cdkn1a,
Cdo1, Cdr2, Cdt1, Ceacam1, Cebpd, Cebpz, Cela1, Cenpn, Cenpq, Cep41, Cers5, Cers6, Ces1d, Ces1e, Cetn2, Cfd, Cgn, Cgnl1, Cgref1, Ch25h, Chd9, Chi3l1, Chic1, Chka, Chordc1,
Chpf, Chpt1, Chst12, Chsy1, Chtf18, Ciao2b, Cinp, Cipc, Cirbp, Cisd2, Cited2, Ciz1, Ckap4, Cklf, Cks2, Clcn5, Cldn10, Cldn25, Cldn4, Cldnd1, Clec10a, Clec12a, Clec2d2l2, Clec4a1, Clec4a2,
Clec4a3, Clec4f, Clec4m, Clec7a, Clic1, Clip2, Clybl, Cmbl, Cmklr1, Cmpk2, Cmtm3, Cmtm7, Cmya5, Cndp1, Cnih4, Cnnm3, Cnot11, Cnot9, Cnpl, Coasy, Cobl, Col12a1, Col13a1, Col14a1, Col18a1,
Col4a5, Colec11, Copg2, Coq10a, Coq10b, Coq8a, Coro1a, Cotl1, Coxfa4l3, Cped1, Cpped1, Cpq, Cptp, Creb3, Creld2, Crem, Crip1, Crlf3, Crot, Crppa, Cry2, Cryab, Crybg2, Cryz, Csad,
Csf1, Csf2ra, Csf2rb, Csf3r, Csgalnact2, Csrnp1, Csrp2, Cst7, Cstb, Cstf3, Ctbp2, Cth, Ctla2a, Ctnnal1, Ctps1, Ctrc, Ctsd, Ctsf, Ctsz, Cttnbp2nl, Cwc22, Cxadr, Cxcl1, Cxcl10, Cxcl11,
Cxcl12, Cxcl13, Cxcl14, Cxcl16, Cxcl9, Cxcr4, Cyb561d1, Cyb5b, Cyb5r3, Cyba, Cybb, Cygb, Cyp1a2, Cyp26a1, Cyp27a1, Cyp2a2, Cyp2d3, Cyp2d4, Cyp2j3, Cyp2t1, Cyp2u1, Cyp39a1, Cyp3a18, Cyp3a23-3a1, Cyp4f4,
Cyp4v3, Cyp7a1, Cyp8b1, Cyrib, Cystm1, Cytip, D2hgdh, Dab1, Dab2ip, Dapk2, Daxx, Dbp, Dcaf6, Dcaf8, Dclre1b, Dcun1d4, Dcxr, Ddc, Ddit3, Ddx18, Ddx21, Ddx39a, Ddx39b, Ddx54, Ddx59,
Ddx6, Decr1, Decr2, Dennd2d, Deptor, Dhps, Dhrs1, Dhrs3, Dhtkd1, Dhx58, Dimt1, Dio1, Dipk2a, Dixdc1, Dkc1, Dlgap1, Dmgdh, Dmtn, Dnaaf9, Dnaja2, Dnajc2, Dnajc7, Dnase2, Dock6, Dok1,
Donson, Dph3, Dpp4, Dpp7, Dpp8, Dpy19l3, Dpy19l4, Dpyd, Dpys, Dram1, Dsc2, Dscc1, Dstl1, Dusp10, Dusp2, Dusp5, DYNLT1A, Dynlt3, E2f5, Eaf1, Ebi3, Ebna1bp2, Ech1, Echdc2, Echdc3,
Ecscr, Edem1, Edil3, Edn1, Eed, Eef1b2, Eef1d, Eef1e1, Eeig2, Efhd2, Efna5, Egr1, Egr2, Ehbp1, Ehbp1l1, Ehd3, Ehd4, Lbp, Ehhadh, Eif1-ps3, Eif1a, Eif1ad, Eif1ax, Eif2ak2, Eif2b1, Eif2b2,
Eif2b3, Eif2s1, Eif2s2, Eif3b, Eif3g, Eif3i, EIF3J1, Eif3k, Eif3m, Eif4e3, Eif4ebp1, Eif4ebp3, Eif5a, Eif6, Elapor1, Elmo2, Elmo3, Eloa, Elovl5, Elovl6, Elp5, Emc9, Emd, Emg1, Emilin2,
Emp1, Emp3, Enc1, Eno3, Enpp1, Enpp2, Enpp3, Epas1, Epb41l1, Epb41l2, Epb41l5, Epcam, Epha2, Epm2aip1, Eppk1, Epsti1, Erh, Eri2, Erln, Esam, Esm1, Esrrg, Ess2, Etf1, Etfdh,
Etfrf1, Ethe1, Etl4, Etnk2, Ets2, Evi2a, Evi2b, Exo5, Exoc3l2, Exog, Exosc1, Exosc8, Extl1, Ezr, F2r, F5, Faap20, Fabp12, Fabp2, Fabp4, Fabp5, Fabp7, Fads1, Fads2, Fah,
Fahd1, Fam110a, Fam117b, Fam149a, Fam174c, Fam193a, Fam216a, Fam3a, Fam3c, Fam43a, Fam76a, Fam89b, Far1, Farp2, Fasn, Fastkd2, Fblim1, Fbxl5, Fbxo27, Fbxw17, Fcer1g, Fcgr1a, Fcgr2b, Fcgr3a, Fcnb,
Fech, Fen1, Fermt3, Fga, Fgf23, Fgfr1op2, Fggy, Fgr, Fhit, Filip1l, Fkbp5, Flii, Flna, Flot1, Flvcr2, Fmnl1, Fmo1, Fmo3, Fmo4, Fndc4, Fnta, Fosl1, Foxa1, Foxh1, Foxk2,
Foxn2, Frat2, Frmd6, Frmd8, Fsd1l, Ftcd, Ftsj3, Fubp1, Fut4, Fxyd1, Fxyd5, Fyn, Fzd4, G6pc2, G6pc3, Gadd45a, Gadd45b, Galm, Gamt, Ganab, Ganc, Gar1, Gart, Gas2, Gas5,
Gas6, Gbe1, Gbp2, Gbp7, Gcdh, Gcgr, Gchfr, Gck, Gckr, Gcn1, Gdf11, Gdf15, Gfpt2, Gfra1, Gfra3, Gga2, Ggta1, Ghrl, Gins4, Gipc3, Gjb1, Gjb2, Gjd3, Gkap1, Gldc,
Glipr1, Glrx3, Gls, Gls2, GM14744, GM20498, GM50478, Gmfb, Gmfg, Gmnn, Gmppb, Gnai2, Gnai3, Gnat1, Gnb1, Gng2, Gngt2, Gnl2, Gnl3, Gnmt, Gnpda1, Golim4, Golt1b, Got1, Gpam, Gpatch11,
Gpatch4, Gpld1, Gpnmb, Gpr108, Gpr137b, Gpr15lg, Gpr68, Gpsm3, Gpt, Gpt2, Gramd2b, Gramd4, Gsn, Gss, Gstk1, Gstm2, Gsta4, Gstm3, Gstm7, Gstp3, Gstz1, Gtf2b, Gtf2f1, Gtf2f2, Gtf2h1, Gtf2i,
Gtf3a, Gtpbp4, Gtse1, Gucy1a1, Gucy1b2, Gulo, Gyg1, H2AW, H6pd, Hacl1, Hamp, Hars1, Hat1, Hbegf, Hck, Hcls1, Hdac1, Hdc, Heatr1, Heatr4, Herc3, Herc6, Hes6, Hexim1, Hfe,
Hgd, Hhip, Hip1, Hipk2, Hk1, Hmgcs2, Hmox1, Hnrnpa1, Hnrnpdl, Hnrnph1, Hoga1, Hopx, Hpcal1, Hpf1, Hpgd, Hps3, Hrk, Hsd11b2, Hsd17b10, Hsd17b4, Hsd3b7, Hsf1, Hsp90ab1, Hspa14, Hspb1,
Hspb6, Hspb8, Hsph1, Htatip2, Hyal3, Hyi, Hykk, Iars2, Icam1, Icoslg, Id1, Id3, Ier2, Ier5, IFI211, Ifi30, Ifi44, Ifi44l, Ifit3, Ifitm1, Ifitm2, Ifitm3, Ifnar1, Ifnar2, Ifngr2,
Ifrd1, Ifrd2, Ift25, Igf2bp3, Igfals, Igfbp3, Igfbp7, Igip, Igsf6, Igsf8, Il10ra, Il18, Il18bp, Il1a, Il1b, Il1r2, Il1rn, Il2rg, Il6st, Il7, Impdh2, Inhba, Inhbb, Inhbc, Inip,
Inmt, Ino80b, Ino80c, Inpp5d, Insig2, Ipo11, Ipo4, Ipo5, Iqgap1, Iqgap3, Irak2, Irak3, Irf1, Irf5, Irf7, Irf9, Irs1, Irs3, Irx1, Isg15, Isg20, Islr, Isoc1, Isoc2a, Isoc2b,
Itga7, Itgal, Itgam, Itgav, Itgax, Itgb1bp1, Itgb2, Itgb5, Itgb7, Itih1, Itpr2, Ivd, Iyd, Jak2, Jak3, Jam3, Jmjd6, Jmjd8, Josd2, Jpt1, Jun, Junb, Kat2a, Kat2b, Katna1,
Kcnj8, Kcnn4, Kctd13, Kdm5c, Kdr, Khdrbs1, Khk, Khnyn, Kiaa0040, Kif11, Kif13a, Kif16b, Kif3a, Klf11, Klf12, Klf4, Klf5, Klf6, Klhdc8a, Klhl42, Klhl7, Klrg1, Kmo, Kmt5a, Krr1,
Krt18, Krt79, Krt87, Kyat3, Kynu, L3hypdh, Lactb2, Lama2, Lama3, Lamtor3, Laptm5, Large1, Lcmt1, Lcn2, Lcp1, Lcp2, Ldhb, Ldhd, Ldlr, Lect2, Lgals1, Lgals3, Lgals3bp, Lgalsl, Lgmn,
Lgr4, Lgsn, Lhpp, Lhx2, LILRA3, LILRB4A, Lima1, Limd2, Lims1, Lin7c, Lin9, Llph, Lmf1, Lmna, Lmnb1, Lmo2, Lmo7, LOC100366216, LOC100909491, LOC100909729, LOC100909928, LOC100910286, LOC100910973, LOC100911030, LOC100911038,
LOC100911534, LOC100911627, LOC100912002, LOC100912041, LOC102546432, LOC102546572, LOC102547242, LOC102547700, LOC102548267, LOC102549203, LOC102549726, LOC102550246, LOC102550606, LOC102552369, LOC102554026, LOC102554630, LOC102554695, LOC102556004, LOC102557498, LOC290071, LOC500013, LOC501038, Lonp2, Lpin1, Lpl,
Lpxn, Lrat, Lrba, Lrp1, Lrp2, Lrp5, Lrrc47, Lrrc59, Lrrfip1, Lrrn3, Lsm2, Lsm3, Lsm4, Lsm8, Lsp1, Lst1, Lta4h, Ltbp1, Lto1, Ltv1, Luc7l1, Lurap1l, Ly6e, Ly86, Ly96,
Lyar, Lypd1, Lypd8l1, Lysmd2, Lysmd3, Lyst, Lyz2, Lzts3, Mab21l3, Macrod1, Maff, Mafg, Mafk, Magohb, Mak16, Mamdc2, Man2a1, Man2b1, Man2c1, Maob, Map1s, Map2k6, Map3k6, Map3k8, Map7d1,
Mapk9, Mapkapk3, Mapre1, Marcks, Masp2, Mat2a, Mavs, Mbd1, Mbd2, Mbl1, Mccc2, Mcee, MCHM2, Mcl1, Mcm3, Mcm4, Mcm5, Mcm6, Mcm7, Mcmbp, Mcts2, Mcub, Mdm2, Mdn1, Mdp1,
Me1, Me2, Med10, Med13, Med21, Med27, Med7, Mef2c, Meis1, Meox2, Mertk, Metrnl, Mettl15, Mettl26, Mettl2a, METTL7A1, Mex3c, Mfsd1, Mfsd6, Mgll, Mgmt, Mgst3, Micu3, Mid1ip1, Midn,
Mims1, Mims2, Mipep, Mitd1, Mlxipl, Mmaa, Mmd2, Mme, Mmp12, Mmp14, Mmp15, Mmp3, Mmut, Mob3a, Mpdz, Mphosph10, Mphosph6, Mpnd, Mpv17l2, Mrc1, Mreg, Mrm3, Mro, Mrpl14, Mrpl21,
Mrpl24, Mrpl47, Mrpl49, Mrpl55, Mrps18b, Mrps33, Mrto4, Ms4a6a, Msn, Msra, Msrb2, Mt2, Mtch2, Mthfd1l, Mtmr7, Mturn, Mup4l1, Mvp, Mx1, Mx2, Mybbp1a, Mybl1, Myc, Mycbp2, Myl12a,
Mylk, Myo1b, Myo1d, Myo1f, Myo1g, Myo5a, Myo6, Myof, Myorg, N4bp1, N4bp2, N4bp2l1, Naa15, Naa20, Nab2, Naca, Nacc2, Nadk2, NAIP3, Nampt, Nap1l1, Napsa, Nasp, Nat8f4, Nat9,
Ncbp3, Ncdn, Ncf4, Nckap1l, Ndc1, Ndrg1, Ndrg2, Ndst1, Ndufa6, Ndufv3, Nectin1, Nectin2, Nectin3, Nefl, Negr1, Nek6, Net1, Neurl3, Nfam1, Nfia, Nfib, Nfkb1, Nfkb2, Nfkbia, Nfkbib,
Nfkbiz, Nfya, Ngdn, Nhej1, Nherf1, Nhsl3, Niban2, Nid2, Nifk, Nim1k, Nip7, Nipsnap1, Nit2, Nkg7, Nlrx1, Nme1, Nme3, Nme6, Nmi, Nmt2, Nnt, Noc2l, Nol11, Nol12, Nol8,
Nol9, Nolc1, Nop16, Nop2, Nop56, Nop58, Nop9, Nopchap1, Nox4, Npas2, Npdc1, Npl, Nqo2, Nr1d1, Nr1d2, Nr1h4, Nr1i3, Nr3c1, Nras, Nrbp2, Nrep, Nrip1, Nrros, Nsa2, Nsdhl,
Nsun2, Nsun5, Nt5e, Ntng1, Ntpcr, Nubpl, Nucb2, Nucleolin, Nudcd1, Nudt12, Nudt14, Nudt21, Nudt5, Nup107, Nup133, Nup43, Nup54, Nup85, Nup93, Nxpe2, Nxt1, Oas1a, Oasl2, Oaz2, Obp3,
Ociad2, Ocrl, Odc1, Ogfrl1, Ola1, Olfm1, Olfml1, Olfml3, Olr1, Olr59, Onecut1, Onecut2, Oplah, Orc6, Omd, Orm1, Ormdl3, Osbpl11, Osgin1, Osgin2, Ostf1, Otc, Otub2, Otud1, Otulinl, P4ha1,
Pa2g4, Pabpc1, Pabpc1l2a, Pabpc4, Pabpn1, PABR2, Pafah1b1, Pagr1, Pah, Pak1ip1, Pald1, Palmd, Pals2, Pank1, Paox, Papss1, Papss2, Paqr9, Pard6b, Parp12, Patj, Pbdc1, Pcca, Pccb, Pcdh18,
Pcgf1, Pcgf5, Pcmtd1, Pcmtd2, Pcna, Pcp4l1, Pctp, Pdcd2l, Pdcd6ip, Pdcl3, Pde3b, Pdgfa, Pdk1, Pdk2, Pdk3, Pdlim7, Pdp1, Pdrg1, Pdxdc1, Pdzph1, Pdzrn3, Pea15, Peli2, Pelo, Pex11a,
Pex19, Pfdn2, Pfdn4, Pfkfb1, Pfkfb3, Pfkl, Pfkp, Pfn1, Pgam5, Pgap1, Pgm1, Pgrmc2, Pgs1, Phc2, Phf20l1, Phf23, Phf5a, Phgdh, Phkb, Phlda1, Phlda2, Phlda3, Phldb2, Phtf1, Phyhd1,
Piezo1, Pik3ap1, Pik3c2g, Pik3r1, Pink1, Pkia, Pklr, Pla1a, Pla2g12a, Pla2g2d, Pla2g4a, Plau, Plaur, Plcb1, Plcd1, Plce1, Pld1, Pld3, Pld4, Plek, Plek2, Plekha5, Plekhb1, Plekhm3, Plekho1,
Plin2, Plk4, Pln, Plod2, Plpp2, Plpp3, Plrg1, Pls1, Plscr1, Pm20d1, Pm20d2, Pmm1, Pmp22, Pnkd, Pnn, Pno1, Pnpla3, Pnpt1, Poc5, Pola2, Pold2, Rpa2, Polr1c, Polr1d, Polr1e,
Polr1f, Polr2c, Polr2d, Polr2g, Polr2m, Polr3d, Polr3g, Pomk, Pon3, Pop7, Poteml2, Pou6f1, Ppa2, Ppan, Ppard, Ppdpf, Ppfibp2, Ppid, Ppie, Ppif, Ppih, Ppil3, Ppl, Ppm1b, Ppm1g,
Ppm1h, Ppm1k, Ppm1l, Ppox, Ppp1r15a, Ppp1r18, Ppp1r3b, Ppp1r9b, Ppp2r1b, Ppp2r2b, Ppp2r2d, Pprc1, Prcd, Prelid3b, Prkaca, Prkch, Prkci, Prkra, Prkx, Prmt2, Prmt3, Prmt5, Procr, Prodh1, Prodh2,
Pros1, Prpf3, Prpf38a, Prps1, PRSS43, Prune2, Psca, Psma2, Psma5, Psma6, Psma7, Psmb10, Psmb8, Psmb9, Psmd13, Psmd14, PSME2B, Psme4, Pstpip1, Ptafr, Ptbp1, Ptbp3, Pter, Ptger3, Ptgr1,
Ptgr3, Ptk2b, Ptpn18, Ptpn2, Ptpn3, Ptpn6, Ptpn7, Ptprb, Ptprc, Ptprd, Ptpre, Ptprf, Ptprk, Ptprm, Ptpro, Ptprs, Ptrh1, Ptrh2, Pus3, Pvr, Pwp2, Pwwp2b, Pxmp2, Pycard, Pygl,
Pyroxd2, Qpct, Qprt, Qtrt1, R3hdm2, Rab20, Rab21, Rab30, Rab31, Rab32, Rab40b, Rab4b, Rab7b, Rab8b, Rabep1, Rac1, Rac2, Rad17, Rad18, Rae1, Rala, Ralb, Ralgds, Rangrf, Rap1b,
Rars1, Rasa3, Rassf1, Rassf3, Rassf4, Rb1, Rbbp8, Rbfa, Rbks, Rbl1, Rbl2, Rbm17, Rbm5, Rbm8a, Rbms1, Rbpj, Rcan2, Rcbtb1, Rcbtb2, Rcn1, Rcn2, Rdh5, Rdx, Reep3, Reln,
Reps1, Reps2, Retsat, Rex1bd, Rfc3, Rftn1, Rgs10, Rgs16, Rgs19, Rgs2, Rgs4, Rhbdf1, Rhbdf2, Rhd, Rhob, Rhobtb1, Rhoc, Rhoh, Rilpl2, Riok2, Riox1, Ripk2, Ripk3, Ripor2, Ripply1,
Rmdn2, Rnase4, RNASET2A, Rnd1, Rnf114, Rnf125, Rnf128, Rnf138, Rnf141, Rnf144a, Rnf151, Rnf170, Rnf20, Rnf25, Rnf8, Rnls, Rnps1, Rora, Rpa1, Rpf2, Rpia, Rpl13a, Rpl14, Rpl18a, Rpl23a,
Rpl4, Rplp0, Rpp14, Rpp25, Rpp30, Rprm, Rps5, Rps6ka3, Rps8, Rragc, Rras2, Rrp1, Rrp12, Rrp15, Rrp7a, Rrp8, Rrp9, Rsad2, Rsrp1, RT1-CE5, RT1-Da, Rt1-ec2, RT1-M3-1, RT1-N3, RT1-S3,
Rtn4, Rtn4rl1, Rtp3, Rusf1, Ruvbl2, S100a10, S100a11, S100a4, S100a6, S100a8, S100a9, S1pr1, Samsn1, Sardh, Sars1, Sash3, Sass6, Sat2, Sbno2, Sc5d, Scaf11, Scaper, Scarb2, Sccpdh, Scd,
Scly, Sctr, Sdad1, Sdcbp, Sdcbp2, Sdf2l1, Sds, Sec22a, Selenbp1, Selenoh, Selenop, Selenos, Selenow, Sell, Selp, Sema3c, Sema3d, Sema4a, Sema4g, Sema6a, Sepsecs, Serpina3n, Serpina4, Serpina6, Serpinb10,
Serpinb1a, Serpinb9, Serpine1, Serpine2, Serpinh1, Sertad1, Setd4, Setd7, Sez6, Sf3a1, Sft2d1, Sfxn3, Sfxn5, Sh2b2, Sh3bgrl3, Sh3gl3, Sh3glb1, Shank2, Shcbp1, Shpk, Siae, Siah2, Sigirr, Siglecf, Sik3,
Sil1, Siral2, Sirpa, Sirt7, Skap2, Skida1, Slain2, Slamf9, Slbp, Slc10a1, Slc13a3, Slc13a4, Slc15a3, Slc16a3, Slc16a7, Slc17a4, Slc19a2, Slc1a2, Slc1a5, Slc20a1, Slc22a17, Slc22a23, Slc22a25, Slc22a30, Slc22a4,
Slc22a8, Slc23a2, Slc25a15, Slc25a16, Slc25a21, Slc25a23, Slc25a24, Slc25a28, Slc25a4, Slc25a48, Slc26a1, Slc27a5, Slc29a1, Slc2a1, Slc2a5, Slc2a6, Slc30a7, Slc31a1, Slc31a2, Slc33a2, Slc35a5, Slc35b1, Slc35f6, Slc37a4, Slc38a3,
Slc39a10, Slc39a6, Slc39a8, Slc3a2, Slc43a1, Slc44a1, Slc44a2, Slc45a3, Slc46a1, Slc46a3, Slc4a1, Slc5a3, Slc60a2a, Slc66a3, Slc68a1, Slc6a12, Slc6a4, Slc6a9, Slc7a1, Slc7a6, Slc7a6os, Slc7a7, Slc8a1, Slc8b1, Slc9a6,
Slc9a9, Slco1a1, Slco1a4, Slco1a6, Slco1b2, Slco2a1, Slco2b1, Slco3a1, Slfn2, Slfn3, Slfn9, Slpi, Smad5, Smarca2, Smarca5, Smarcad1, Smc2, Smim1, Smim14, Smim29, Smim3, Smn1, Smo, Smoc1, Smpd3,
Smpdl3b, Snapc3, Snrnp48, Snrpa, Snrpa1, Snrpb2, Snrpd1, Snrpd3, Snrpe, Snrpf, Snx10, Snx14, Snx16, Snx18, Soat1, Socs3, Sod2, Sod3, Sorl1, Sort1, Sox6, Sox7, Sp140, Sparcl1, Spdl1,
Spic, Spire1, Spon2, Spp1, Sprr1a, Spsb1, Spsb4, Sptlc2, Sptssa, Srd5a3, Srek1, Srfbp1, Srgn, Srpk1, Srsf10, Srxn1, St3gal4, St3gal5, St3gal6, St6galnac4, St8sia1, St8sia3, Stab1, Stab2, Stac3,
Stap1, Stard13, Stat1, Stat3, Stat6, Steap1, Steap2, Steap3, Steap4, Sting1, Stk10, Stk17b, Stom, Stx2, Stx3, Stxbp1, Suclg2, Sugct, Sugt1, Sult1c2a, Sult1c3, Sult1e1, Sult2b1, Sumf2, Sumo2,
Suox, Suv39h2, Svbp, Svil, Syne2, Synpo, Sys1, Taf1d, Tagap, Tagln, Tagln2, Tamm41, Tap1, Tapbp, Tardbp, Tars1, Tasor2, Tatdn2, Tax1bp3, Tbc1d1, Tbc1d31, Tbccd1, Tbl1xr1, Tbpl1, Tbxas1,
Tc2n, Tcea3, Tcn2, Tcp1, TCPM1, Tek, Ten1, Tent2, Tex10, Tex2, Tex30, Tfec, Tfpi2, Tfpt, Tfrc, Tgfb1, Tgif1, Tgm1, Thbd, Thg1l, Thnsl2, Thoc6, Thop1, Thrb, Thrsp,
Thumpd1, Thyn1, Tifa, Tifab, Timcc, Timm17a, Timp1, Timp3, Tkfc, Tlcd3a, Tlcd4, Tle2, Tln2, Tlnrd1, Tlr1, Tlr2, Tlr7, Tm6sf1, Tm9sf3, Tma16, Tmbim7, Tmcc3, Tmem106a, Tmem106b, Tmem107,
Tmem109, Tmem11, Tmem120a, Tmem135, Tmem150c, Tmem184c, Tmem204, Tmem219, Tmem229b, Tmem245, Tmem252, Tmem35b, Tmem39a, Tmem43, Tmem50b, Tmem53, Tmem63b, Tmem88, Tmod3, Tmt1b, Tmx1, Tnc, Tnfaip2, Tnfaip3, Tnfaip8,
Tnfrsf11b, Tnfrsf12a, Tnfrsf14, Tnfrsf1a, Tnfrsf21, Tnfrsf26, Tnip2, Tnpo1, Tom1l2, Tomm20, Tomm70, Tor4a, Tp53inp2, Tp53rkb, Tpd52, Tpd52l2, Tpm3, Tpm4, Tppp, Trafd1, Trappc4, Trappc6a, Trappc6b, Trappc9, Trex1,
Trib3, Trim2, TRIM30E-PS1, Trip10, Trip6, Trit1, Trmt10a, Trmt112, Trmt6, Trmt61a, Tsc22d1, Tsc22d4, Tspan12, Tspo, Tspyl4, Tsr1, Ttc28, Ttc36, Ttc8, Ttc9c, Ttpa, Ttpal, Tubb5, Tubb6, Twf2,
Txk, Txnrd1, Tyms, Tyrobp, Tysnd1, U2af1, Uba5, Uba7, Ubash3a, Ube2h, Ube2l6, Ube2n, Ube2s, Ubqln2, Ubr2, Ubr3, Uchl3, Ufd1, Ugcg, Ugp2, Ugt2b1, Ugt2b34, Ugt2b7, Uhrf1, Ulk2,
Umps, Unc5cl, Unc93b1, Upp1, Urad, Urb1, Urb2, Uroc1, Usf3, Usp1, Usp18, Usp9x, Uspl1, Utp15, Utp3, Utp4, Vasp, Vav1, Vcan, Veph1, Vhl, Vill, Vim, Vipr1, Vma22,
Vnn1, Vps13b, Vps36, Vps41, Vps45, Vstm4, Vwa8, Vxn, Wars1, Wasl, Wdr11, Wdr12, Wdr43, Wdr46, Wdr74, Wfdc1, Wfdc21, Whr1, Wwc1, Xcl1, Xkr8, Xpnpep2, Xpo1, Xtbd1, Xylt2,
Yars1, Yeats4, Yrdc, Ywhab, Ywhah, Ywhaq-ps1, Ywhaz, Zbtb20, Zbtb38, Zc3h15, Zcchc10, Zcrb1, Zdhhc13, Zdhhc23, Zeb2, Zfand2a, Zfas1, Zfhx3, Zfhx4, Zfp212, Zfp266, Zfp330, Zfp36l2, Zfp467, Zfp511,
Zfp518b, Zfp593, Zfp622, Zfp639, Zfp664, Zfp688, Zfp865, Zfr, Zfyve21, Zhx2, Zmat1, Zmat3, ZNF436, Znhit3, Znrf2, Zpr1, Zranb2, Zwilch, Zwint, Zyg11b, Zyx

Gene set: 24hr thioacetamide
